# LJP006 MDAMB231 3H-afatinib-10

Organism: Homo sapiens
Source: Enrichr library LINCS L1000 Chem Pert
Set type: genes differentially expressed after treatment with a drug or compound
Resource: https://clue.io/

Up-regulated or higher (48):
- NFIL3 (nuclear factor, interleukin 3 regulated)
- ANPEP (alanyl aminopeptidase, membrane)
- RGS2 (regulator of G protein signaling 2)
- ATF4 (activating transcription factor 4)
- GSTA1 (glutathione S-transferase alpha 1)
- AKR1B1 (aldo-keto reductase family 1 member B)
- IL17RB (interleukin 17 receptor B)
- KCNMA1 (potassium calcium-activated channel subfamily M alpha 1)
- CBS (cystathionine beta-synthase)
- SGK1 (serum/glucocorticoid regulated kinase 1)
- CHAC1 (ChaC glutathione specific gamma-glutamylcyclotransferase 1)
- TIMELESS (timeless circadian regulator)
- TSC22D3 (TSC22 domain family member 3)
- HSPA6 (heat shock protein family A (Hsp70) member 6)
- HMOX1 (heme oxygenase 1)
- MTHFD2 (methylenetetrahydrofolate dehydrogenase (NADP+ dependent) 2, methenyltetrahydrofolate cyclohydrolase)
- ARHGEF2 (Rho/Rac guanine nucleotide exchange factor 2)
- CDKN1C (cyclin dependent kinase inhibitor 1C)
- DDIT3 (DNA damage inducible transcript 3)
- ALDH1A1 (aldehyde dehydrogenase 1 family member A1)
- RAMP1 (receptor activity modifying protein 1)
- NTS (neurotensin)
- NEAT1 (nuclear paraspeckle assembly transcript 1)
- SEL1L3 (SEL1L family member 3)
- CEBPG (CCAAT enhancer binding protein gamma)
- ZNF589 (zinc finger protein 589)
- STC2 (stanniocalcin 2)
- ASNS (asparagine synthetase (glutamine-hydrolyzing))
- ABCC5 (ATP binding cassette subfamily C member 5)
- HERPUD1 (homocysteine inducible ER protein with ubiquitin like domain 1)
- BHLHE40 (basic helix-loop-helix family member e40)
- TRIB3 (tribbles pseudokinase 3)
- NUPR1 (nuclear protein 1, transcriptional regulator)
- NLRP2 (NLR family pyrin domain containing 2)
- SELENOP (selenoprotein P)
- BASP1 (brain abundant membrane attached signal protein 1)
- PCK2 (phosphoenolpyruvate carboxykinase 2, mitochondrial)
- DDIT4 (DNA damage inducible transcript 4)
- AGR2 (anterior gradient 2, protein disulphide isomerase family member)
- EIF5A (eukaryotic translation initiation factor 5A)
- ANXA1 (annexin A1)
- PMP22 (peripheral myelin protein 22)
- ANK3 (ankyrin 3)
- AKR1B10 (aldo-keto reductase family 1 member B10)
- XBP1 (X-box binding protein 1)
- SLC27A2 (solute carrier family 27 member 2)
- INSIG1 (insulin induced gene 1)
- TFF3 (trefoil factor 3)

Down-regulated or lower (45):
MRPS2 SDC2 FERMT1 ENC1 CHST15 AREG FAS PBX3 S100A9 GEM BMP4 GNAL GPRC5A SORL1 CYP1B1 IGF1 GUCY1A1 S100A8 TIPARP C3 CCL5 EDEM1 FBLN1 CP DDX3Y
HLA-DQB1 VTCN1 ADRB2 CCN2 EIF1AY CDK5R1 MARCKSL1 VCAN SERINC5 SPON1 FZD7 MEIS2 EFNB2 AHR NKG7 THBS1 MLEC TFAP2B RPS4Y1 MAN1A1
